Organism: Mus musculus
Source: Enrichr library HDSigDB Mouse 2021
Set type: gene signatures collected for Huntington's disease research
Resource: https://www.hdinhd.org/

Genes (952):
Abhd1, Abhd3, Abhd6, Ablim2, Abr, Acaa2, Acot11, Acsbg1, Acsl3, Acsl6, Acss1, Acss2, Acta1, Actr1b, Acvr1c, Adam23, Adam33, Adam8, Adamts13, Adamtsl2, Adarb1, Adcy2, Adgrb1, Adhfe1, Afap1l1,
Aga, Agmat, Agt, Ahcyl1, Aifm3, Ak2, Ak5, Ak8, Akap5, Akt2, Alad, Aldh1l1, Aldh1l2, Aldh3b2, Aldh7a1, Aldoc, Allc, Alox12b, Amt, Angptl2, Ankrd13b, Ankrd23, Ankrd35, Ankrd63, Ap1g2,
Ap1s1, Apln, Apoe, Aqp1, Arhgap10, Arhgap33, Arhgap4, Arhgef15, Arhgef25, Arhgef39, Arpp19, Arpp21, Arr3, Aspg, Asprv1, Asrgl1, Atad2, Atf6, Atg12, Atp1a1, Atp1a2, Atp1b2, Atp2a2, Atp2b2, Atp6v1c2,
Avp, B4gat1, Baalc, Bag1, Baiap2, Bap1, Batf3, Baz1a, Bcan, Bckdhb, Bmp1, Bnip5, Bok, Bora, Bpifb4, Brk1, Brms1, Btbd10, Btbd17, C2cd4c, C4b, Cab39l, Cables2, Cabp1, Cabp7,
Cacng3, Cacng6, Cad, Calm1, Calm3, Calml4, Camk2a, Camk2b, Camk2n1, Camkk1, Camkk2, Camkv, Camta2, Cap2, Cartpt, Casq1, Cat, Catip, Cavin1, Cavin3, Cbr3, Ccdc163, Ccdc183, Ccdc24, Ccdc27,
Ccdc28b, Ccdc3, Ccdc74a, Cckbr, Ccn2, Ccng1, Cd164l2, Cd300lg, Cd302, Cd4, Cd55, Cd6, Cd63, Cdc34, Cdh22, Cdh24, Cdh3, Cdh4, Cdk16, Cdk2ap1rt, Cdk5r1, Cdkn1c, Cdpf1, Cenpw, Cfap206,
Cfap300, Cfap53, Cfap57, Cfap69, Cfp, Chga, Chgb, Chn1, Chrm1, Chrm3, Chrna10, Chst1, Chst11, Ciao3, Cimap3, Cinp, Ciz1, Ckb, Clcn1, Clec11a, Clec18a, Clic6, Clk3, Clu, Cmbl,
Cnga2, Cnpy3, Cntfr, Coa8, Coch, Col13a1, Col15a1, Col17a1, Col20a1, Col8a2, Cops7b, Coq8b, Cpe, Cplx2, Cplx3, Cpne2, Cpne5, Cpne9, Cracdl, Creld1, Crhbp, Crhr1, Crhr2, Crip2, Csdc2,
Cst3, Ctxn1, Cx3cl1, Cxcl14, Cxxc5, Cygb, Cyp11a1, Cyp46a1, Dab1, Dagla, Daglb, Dazap2, Dbp, Dbx2, Dcbld2, Dcdc2b, Dcdc2c, Dclk1, Dcxr, Ddah1, Ddhd1, Ddit3, Ddit4l, Ddn, Desi1,
Dgat2l6, Dgkb, Dgkz, Dhcr7, Dhrs3, Dio3, Diras2, Dkkl1, Dlec1, Dlg4, Dlgap1, Dmp1, Dmpk, Dmtf1, Dnai1, Dnai4, Dnajc10, Dnajc21, Dnase1l2, Doc2a, Dok3, Dpp10, Dpy19l1, Drc11l, Drc3,
Drc7, Dusp13, Dusp14, Dusp18, Dusp7, Ecrg4, Ednrb, Eef2kmt, Efhd1, Efhd2, Egln1, Eipr1, Ell3, Elovl1, Elovl7, Emc3, Enc1, Eno2, Entpd2, Epha10, Ephx1, Ephx2, Epop, Epor, Eps8,
Eps8l2, Erbb2, Erc2, Erfe, Espnl, Etnk2, Eva1a, Evc, Evc2, Extl1, Fads1, Fads2, Fahd1, Fam107a, Fam131a, Fam163a, Fam163b, Fam174c, Fam184b, Fam43a, Fam81a, Fam98c, Fancd2, Farp1, Fbxw7,
Fcho1, Fdft1, Fermt2, Fgf9, Fgfr1op2, Fgfr3, Fgfrl1, Fhl2, Fjx1, Fndc3b, Foxj1, Fpgt, Frzb, Fst, Fut8, Fut9, Fxyd1, Fxyd5, Fzd10, Gabbr1, Gabrd, Gad1, Gal3st3, Ganc, Gcnt4,
Gdpd5, Gfra2, Gfy, Gga2, Ghr, Gja1, Glb1l2, Gldc, Glrx2, Glt8d2, Glul, Gm2a, Gnal, Golm1, Golt1a, Gpcpd1, Gpd1, Gpm6b, Gpr153, Gpr37l1, Gpr83, Gpx6, Gria3, Grin2c, Grm3,
Grm4, Gsg1l, Gsta13, Gstm2, Gucy1a1, H2az2, Habp4, Hace1, Hapln1, Hapln4, Haus3, Hdac11, Hddc3, Hemk1, Herc6, Hey1, Hhatl, Higd1a, Hipk4, Hjv, Hlf, Hopx, Hpcal1, Hpdl, Hpn,
Hras, Hrh3, Hrk, Hspa1a, Hspa1b, Htra1, Htt, Idh2, Igfbp2, Igfbp4, Igfn1, Igsf11, Igsf9, Igsf9b, Il10rb, Il33, Ilrun, Inf2, Inhba, Inppl1, Insl5, Ints7, Ipcef1, Isca1, Isyna1,
Itga10, Itga11, Itga9, Itih3, Itpa, Itpka, Itpkb, Itprid1, Jdp2, Jph4, Jsrp1, Kalrn, Kash5, Kcna1, Kcnc1, Kcnc3, Kcng2, Kcnh3, Kcnh4, Kcnip2, Kcnip3, Kcnj10, Kcnj13, Kcnj5, Kcnj9,
Kcnk1, Kcnk13, Kcnk4, Kcnq1ot1, Kcnq5, Kcns2, Kcnv1, Kctd1, Kctd15, Kctd17, Kctd4, Kctd6, Kif17, Kif22, Kif5c, Kiss1, Kl, Klhdc7a, Krt18, Krt2, Krt8, Lamp5, Lancl1, Large1, Lbhd2,
Lbp, Lcat, Ldhb, Ldhd, Lemd1, Lgi4, Limd2, Lin7b, Lingo1, Lingo3, Lipg, Lix1, Llgl2, Lmo1, Lmo4, Lpl, Lratd1, Lrig1, Lrrc32, Lrrc74b, Lrtm2, Luzp2, Lxn, Ly6d, Ly6e,
Lynx1, Lyrm7, Macir, Maf, Man1c1, Map6d1, Mapk12, Mapk4, Mapk6, Mas1, Mat2b, Matn2, Mctp2, Mcts1, Mdfic2, Mdga1, Med9, Megf11, Mei1, Melk, Metrn, Metrnl, Mettl17, Mfap3l, Mfge8,
Mgll, Mien1, Mmd2, Mmp15, Mmp17, Moxd1, Mpp4, Mrps14, Msantd1, Mslnl, Mst1, Mt3, Mtpn, Mtss2, Mxra7, Mybpc3, Myh1, Myh2, Myh4, Myh6, Myh7, Myl4, Mylk3, Myo1a, Myod1,
Myorg, Napa, Nat8l, Nbl1, Ncald, Ncan, Ncs1, Ndrg2, Ndrg3, Necab2, Necab3, Nefm, Nell1, Nell2, Net1, Neu2, Ngef, Niban3, Nlk, Nlrc3, Nlrp6, Nmb, Nos1ap, Npl, Nptn,
Nptx2, Npy, Npy5r, Nrgn, Nrn1, Nrn1l, Nrsn1, Nrxn3, Nsdhl, Ntng2, Ntrk3, Ntsr2, Nudt3, Nudt7, Nupr1, Nutf2, Nxn, Oaf, Obscn, Odad3, Odad4, Odc1, Odf4, Oga, Olfm1,
Ooep, Oprk1, Oscar, Otof, Otop2, Pak1, Pak6, Paqr7, Parva, Pcp4l1, Pcsk2, Pcsk9, Pde7b, Pde8b, Pdia5, Pdp1, Penk, Per3, Pfkl, Pfkm, Pgam2, Pgbd5, Phkg1, Phlda3, Phtf1,
Phyhip, Pim1, Pin1rt1, Pip5k1b, Pip5kl1, Pitpnc1, Pitpnm2, Piwil2, Pkd2l1, Pkhd1l1, Pkig, Pknox2, Pkp1, Pla2g4b, Pla2g5, Pla2g7, Plcb1, Pld3, Plekha2, Plekhg4, Plekhn1, Plekho1, Plekho2, Plk5, Plpp3,
Plpp6, Pltp, Plxnd1, Pmepa1, Pnkd, Poln, Pop5, Pou2f2, Ppm1h, Ppme1, Ppp1r1a, Ppp1r1b, Ppp1r36, Ppp1r37, Ppp1r9b, Ppp3ca, Ppp3r1, Ppp4r4, Ppp6r1, Pradc1, Prcd, Prdx5, Prdx6, Prelp, Prickle3,
Prkar1b, Prkca, Prkcb, Prkce, Prkg2, Prlr, Prmt8, Prrt2, Prrt3, Prss23, Prss53, Prx, Prxl2a, Prxl2b, Ptch2, Ptdss2, Ptk2b, Ptms, Ptn, Ptpn3, Ptpn5, Pttg1ip, Pygm, Qdpr, Qrfpr,
R3hdm1, Rab40b, Raly, Ramp1, Ramp3, Rapgefl1, Rasa4, Rasd1, Rasd2, Rasgef1b, Rasgef1c, Rasgrf2, Rasgrp1, Rasgrp2, Rasl10a, Rasl10b, Rbfox1, Rbfox3, Rbm20, Rbm47, Rbp1, Rbp4, Rbpj, Rd3, Rdh10,
Rdh5, Rec8, Reep2, Rfc5, Rflnb, Rfx2, Rgl1, Rgs10, Rgs11, Rgs12, Rgs14, Rgs16, Rgs20, Rgs4, Rgs7, Rgs8, Rhobtb2, Rhpn1, Rida, Rilpl1, Rin1, Ring1, Rnf115, Rnf207, Robo3,
Rpa3, Rph3a, Rpp14, Rpp25, Rps6ka2, Rragd, Rreb1, Rsph1, Rspo2, Rtn4, Rtn4r, Rtn4rl1, Ryr1, S100a1, S1pr1, Samd3, Sardh, Sbno1, Scara5, Scarf1, Scg3, Schip1, Scn1b, Scn4b, Scn5a,
Scrn3, Scube1, Sdf2l1, Sdf4, Sebox, Sec14l1, Sec14l2, Sec61a1, Sema3f, Sema4a, Sema5b, Sema7a, Septin5, Serf2, Serpine2, Serpinh1, Sertm1, Sfrp5, Sfxn5, Sgsm2, Sh2d5, Sh3bp1, Sh3rf2, Shisa4, Sipa1l1,
Sirpa, Slc16a4, Slc16a6, Slc16a8, Slc17a7, Slc1a2, Slc1a3, Slc23a3, Slc25a18, Slc25a34, Slc25a37, Slc25a41, Slc27a3, Slc28a1, Slc2a12, Slc30a2, Slc30a3, Slc38a3, Slc39a10, Slc39a12, Slc39a2, Slc4a11, Slc4a4, Slc6a11, Slc7a10,
Slc7a4, Slc9a5, Slco1c1, Smarcd3, Smim10l1, Smoc2, Smox, Smpd3, Smpd4, Smpdl3a, Snai3, Snap25, Snw1, Sorbs2, Sorcs3, Sort1, Sowaha, Spa17, Spag16, Spag5, Sparcl1, Spcs3, Ssc5d, Sst, Ssu72,
St3gal4, St6galnac4, Stac2, Stac3, Stard10, Stard3, Stard8, Stk32b, Stk32c, Stmn4, Stxbp2, Sulf1, Susd2, Syne4, Synpo, Synpr, Syt12, Syt7, Sytl1, Tafa1, Tamalin, Tbc1d2, Tbc1d22a, Tbce, Tcap,
Tctn2, Tef, Tesc, Thap1, Them6, Thpo, Thrsp, Thsd7b, Timp4, Tlcd1, Tlcd3b, Tlcd4, Tll2, Tm6sf2, Tmc4, Tmco6, Tmeff2, Tmem114, Tmem116, Tmem132e, Tmem141, Tmem14a, Tmem176a, Tmem176b, Tmem179,
Tmem198, Tmem200b, Tmem210, Tmem231, Tmem25, Tmem40, Tmem47, Tmem91, Tmem97, Tmprss11a, Tmprss6, Tnfrsf4, Tnfrsf8, Tnnc1, Tpm1, Tppp, Traip, Trank1, Tril, Trim37, Trim54, Trim8, Trip10, Trpc6, Tsks,
Tsnax, Tspan11, Tspan12, Tspan33, Tspan5, Tspan7, Tspyl5, Tst, Ttc7b, Ttc9b, Ttl, Ttll11, Ttll3, Ttpa, Ttyh1, Ttyh3, Tuba8, Tubb2b, Twf2, Tyro3, Tyw5, Ube2g2, Ube2ql1, Ubtf, Unc13d,
Usp2, Vamp1, Vat1l, Vdr, Vip, Vsig2, Vsnl1, Vstm2l, Vtcn1, Vwa1, Vwa5b1, Wfdc3, Wfs1, Wipf3, Wnk4, Wnt1, Wnt10b, Wnt7b, Wwc1, Yap1, Yipf1, Ywhah, Zbtb7c, Zfpm1, Zfyve28,
Zmynd10, Zmynd8

Gene set: Down-regulated Genes In Cortex Of 10 Mon HD Q175 Mice Vs Q20 PMID26900923
Study: PMID:26900923
